# carbachol-3380

Organism: Homo sapiens
Source: Harmonizome dataset CMAP Signatures of Differentially Expressed Genes for Small Molecules
Set type: small molecule perturbation
Association: gene-small molecule associations by differential expression of gene following small molecule perturbation
Measurement: gene expression by microarray

Increased expression (98):
ANGPTL2, ANKMY1, APBB2, ATP2B2, ATP8A1, CADM3, CALD1, CD4, CEACAM4, CEACAM7, CLIC5, CNOT9, COL16A1, CR1, CREBZF, CST4, CTSZ, CXXC4, DCN, DDX51, DEF6, DEFA5, DIO2, EAF2, EMP3,
EPB41L4A, ERC1, ERO1B, FABP7, FAM135A, FAM76A, FCER1G, FCGR2C, FCN2, FLJ11292, FUT3, GLP1R, GM2A, GNG7, GPR68, GRIK5, GRIP2, GSTA1, GSTA3, H3C6, H3C7, HCG4, HFE, HIVEP3, ICOSLG,
IL2RB, ITGB3, KCNJ8, KCNMA1, KCNS1, KIR2DL3, KMO, LARP4B, LINC00216, LOC729164, MAOA, MED12, MVB12B, MX1, MYCNOS, MYOZ2, NPY2R, PAK5, PBXIP1, PDE4DIP, PKNOX1, PPARA, PSG6, PTPRM, RAB40C,
RAB6A, RAI1, RBFOX1, RPH3A, SARM1, SCUBE3, SEMA6D, SLCO1A2, SOX10, SOX2, SPOCK2, SPRED2, SRC, STUM, SULT4A1, TASL, TEF, TMCC2, TMT1A, TNFRSF14, TNNT2, TRPM2, XPNPEP1

Decreased expression (100):
HDAC5, DPY19L1P1, IFT54, ETV6, RAB3IL1, DENND2B, PPP1R9A, SETD1A, LRFN3, CORO7, MRPS18C, LAMP3, FAIM, LARP6, KIF13A, TPST1, NYNRIN, TNFRSF11A, TMPRSS4, CCNK, SLPI, C8ORF60, GARRE1, CBR4, RPS6KA1,
TSC22D4, HOXC8, CYP17A1, GPR27, CHRM3, ZIC3, WDR62, CCP110, HSD17B1, SPEG, UPK3B, SKI, SLC20A2, LAIR2, PGGHG, RUNDC3B, SPRY1, B3GNT3, MEFV, RHBG, SECTM1, PHF14, RRAGB, CD82, C19orf73,
ZNF226, H2BC4, LIME1, RGS19, SLC22A4, ZNF639, NOS1AP, OPA3, SAYSD1, OSGIN1, YIF1B, TMC5, SPIDR, ABCB8, XDH, CYP4F11, SLC3A1, VIPR1, CLBA1, TICAM1, RIN2, PIM2, THNSL1, F2R, NPM3,
KDM8, TNS2, GALNT12, DGAT1, CIC, RNF208, PLCD1, H1-3, MVP, CBX8, FUT4, ZNF768, ACTL8, GNAZ, VPS33A, RAB30, MT1H, P2RY6, KRT24, SERPINF1, KIAA0319L, ITGA3, CLGN, INKA2, IRF2BP1
